CPC014 HT29 6H-hy-11004-10.0
Homo sapiens, Enrichr library LINCS L1000 Chem Pert

Set type: genes differentially expressed after treatment with a drug or compound
Resource: https://clue.io/

Up-regulated or higher (45):
KIFC3, DNAJC6, GFPT1, DYNC1LI2, PPFIBP2, ASCC1, TRIM13, TANC2, GNAI3, ACTL7A, NPAS1, NOX1, DCAF11, RETSAT, ANXA2P1, XK, EHD2, NALF2, IDUA, EDA, ABCD3, GRK6, OXA1L, FZD9, TRAM2,
BBIP1, SMYD3, ITGB5, ICAM3, CAPN10, DPT, COCH, PTK2B, CBLL1, AMOT, ACOX1, TCP11L1, IL22RA1, MRPL24, FAM163A, ANXA2P2, DDB2, POU3F2, PPIA, BTF3P11

Down-regulated or lower (76):
- ABCA6 (ATP binding cassette subfamily A member 6)
- ABHD2 (abhydrolase domain containing 2, acylglycerol lipase)
- ACSBG1 (acyl-CoA synthetase bubblegum family member 1)
- AGFG2 (ArfGAP with FG repeats 2)
- AIP (AHR interacting HSP90 co-chaperone)
- AKR1B1 (aldo-keto reductase family 1 member B)
- AMACR (alpha-methylacyl-CoA racemase)
- ARF1 (ARF GTPase 1)
- ARHGEF7 (Rho guanine nucleotide exchange factor 7)
- ASIC2 (acid sensing ion channel subunit 2)
- ATG2B (autophagy related 2B)
- ATP2C1 (ATPase secretory pathway Ca2+ transporting 1)
- ATP5F1D (ATP synthase F1 subunit delta)
- ATXN10 (ataxin 10)
- ATXN7L1 (ataxin 7 like 1)
- AUH (AU RNA binding methylglutaconyl-CoA hydratase)
- AURKA (aurora kinase A)
- BAHCC1 (BAH domain and coiled-coil containing 1)
- BAZ2A (bromodomain adjacent to zinc finger domain 2A)
- BBIP1 (BBSome interacting protein 1)
- BHLHE40 (basic helix-loop-helix family member e40)
- BMP1 (bone morphogenetic protein 1)
- BMP7 (bone morphogenetic protein 7)
- CA4 (carbonic anhydrase 4)
- CARMIL1 (capping protein regulator and myosin 1 linker 1)
- CCL18 (C-C motif chemokine ligand 18)
- CCL5 (C-C motif chemokine ligand 5)
- CCNH (cyclin H)
- CDC40 (cell division cycle 40)
- CEP57 (centrosomal protein 57)
- CEP85 (centrosomal protein 85)
- CHMP6 (charged multivesicular body protein 6)
- COBLL1 (cordon-bleu WH2 repeat protein like 1)
- COG7 (component of oligomeric golgi complex 7)
- CROCC (ciliary rootlet coiled-coil, rootletin)
- CSNK1A1 (casein kinase 1 alpha 1)
- DDIT4 (DNA damage inducible transcript 4)
- DNASE1L1 (deoxyribonuclease 1 like 1)
- DPP6 (dipeptidyl peptidase like 6)
- DYRK1B (dual specificity tyrosine phosphorylation regulated kinase 1B)
- EDA (ectodysplasin A)
- EED (embryonic ectoderm development)
- EHMT1 (euchromatic histone lysine methyltransferase 1)
- EIF4E2 (eukaryotic translation initiation factor 4E family member 2)
- FAM13A (family with sequence similarity 13 member A)
- FAM149B1 (family with sequence similarity 149 member B1)
- FAM153A (family with sequence similarity 153 member A)
- FERMT2 (FERM domain containing kindlin 2)
- FGF5 (fibroblast growth factor 5)
- FKBP4 (FKBP prolyl isomerase 4)
- FOLR1 (folate receptor alpha)
- FOXO1 (forkhead box O1)
- GABRE (gamma-aminobutyric acid type A receptor subunit epsilon)
- GAD1 (glutamate decarboxylase 1)
- GART (phosphoribosylglycinamide formyltransferase, phosphoribosylglycinamide synthetase, phosphoribosylaminoimidazole synthetase)
- GIT2 (GIT ArfGAP 2)
- HDAC6 (histone deacetylase 6)
- HEMK1 (HemK methyltransferase 1, mitochondrial release factors N(5)-glutamine)
- HLA-DRA (major histocompatibility complex, class II, DR alpha)
- HLF (HLF transcription factor, PAR bZIP family member)
- HNRNPAB (heterogeneous nuclear ribonucleoprotein A/B)
- HSF1 (heat shock transcription factor 1)
- IL4R (interleukin 4 receptor)
- JADE2 (jade family PHD finger 2)
- LINC01565 (long independently transcribed non-coding RNA 1565)
- LPGAT1 (lysophosphatidylglycerol acyltransferase 1)
- MRPL19 (mitochondrial ribosomal protein L19)
- MYO1F (myosin IF)
- RAB11FIP2 (RAB11 family interacting protein 2)
- RAC2 (Rac family small GTPase 2)
- RFX5 (regulatory factor X5)
- SERPINA6 (serpin family A member 6)
- SH3BP5 (SH3 domain binding protein 5)
- SMNDC1 (survival motor neuron domain containing 1)
- TCERG1 (transcription elongation regulator 1)
- TNIP1 (TNFAIP3 interacting protein 1)
